Gene set: CPC006 SKM1 6H-BRD-K10705233-40.0
Species: Homo sapiens
Database: Enrichr library LINCS L1000 Chem Pert
Set type: genes differentially expressed after treatment with a drug or compound
Resource: https://clue.io/

Up-regulated or higher (77):
AAGAB, AAK1, AASS, ADH5, AICDA, AMDHD2, AMN, ANGPT2, AP2S1, APOE, ASRGL1, ATF4, ATN1, ATP9A, B9D2, BCKDK, BCL10, BCL11A, C2CD5, CACNG4, CACNG5, CASP8, CCL25, CD44, CDH3,
CDHR1, CNOT8, CUL9, CYP2W1, DNAH9, DNTTIP2, DPT, DRD2, DSG2, DSP, DTL, EIF4B, ELK4, ERBB3, ERLIN1, FBXO5, GDI2, GJD2, GUCY1B1, GUCY1B2, GYS1, HEY1, HNRNPA3, IDUA, IER3IP1,
IL13RA1, IL22RA1, ISYNA1, JPT2, JUN, KAZALD1, LIN7A, LSM14A, MAIP1, MARS1, NOX4, PDE4DIP, PPARG, PPFIBP1, PPFIBP2, PPIA, RBM15B, REX1BD, RRP8, SNCA, STX1A, TAF4, TP53, TRIM13, ZSWIM1,
ZWINT, ZXDB

Down-regulated or lower (77):
NQO2, LHX1, AFM, OR10J1, ALDH1B1, OPLAH, ZNHIT6, ZNHIT3, OSBPL7, IARS2, CTNNA1, BNIP3, ZSCAN12, HSPA1A, AOX1, PFKL, MAP3K12, FBXO24, APMAP, ETF1, BLVRA, AKR1C1, ZNF787, BCL2, RPA1,
PAIP1, REEP4, DBP, CTTN, NPM1, MLN, GOSR1, ZNF10, CREB3L1, GATA3, KATNA1, ST6GAL1, ATP8B2, SCP2, ABHD2, CMPK1, HLA-DRA, MTCL1, APEH, BAZ1B, ATP5MJ, AP1M2, ABCA6, LHCGR, CUL4B,
AGL, CDC14B, DNAJC4, PRR5, RREB1, CPNE3, ATP2B2, CUL5, CPOX, NPEPL1, CPNE6, DDR1, API5, ENPP1, EPHA3, CTSS, ATF5, PCLAF, CCL5, ZNF79, CTSZ, RAB11B, KCNJ12, ZNHIT2, ATG9A,
PLXND1, ZNF783
